Organism: Homo sapiens
Source: Harmonizome dataset Tahoe Therapeutics Tahoe 100M Perturbation Atlas
Set type: drug perturbation
Association: gene-drug perturbation associations by differential expression of gene following drug perturbation
Measurement: gene expression by RNA-seq

Increased expression (100):
PDE4D, RAB1A, MYH9, NFAT5, SPAG9, RPS6, FMNL2, DSPP, WAC, CLASP1, TTC3, AKAP12, GAPDH, FLNB, GPC6, OGA, HSP90AA1, VIM, PABPC1, PLOD2, CANX, USP3, ITGB1, ANXA1, YWHAZ,
AHNAK, EEF2, DST, CALR, DNAJC5, P4HA1, KANSL1, ZC3HAV1, SRGAP1, ANXA2, RBM39, PDLIM5, SET, QKI, TXNIP, PUM2, SERPINE1, RTN4, PTMA, RASAL2, PAPOLA, CSNK1A1, FUS, PPHLN1, PTGES2,
UBE2D3, DCBLD2, TANC2, GARS1, EGFR, FNDC3A, MKI67, ENAH, NAMPT, ZFAND3, FAM13A, OSBPL8, HMGA2, TRIO, CNOT2, KMT2E, LMTK2, KIF13A, SPTBN1, APP, ZNF654, RPL11, HSP90AB1, COL6A3, GNPDA1,
DUSP16, HSPA5, PTBP2, ACTG1, RHOA, SCAF8, SFTPA2, CUX1, ARL6IP1, FMR1, NPM1, ETS1, DNAJC1, RBPJ, SOD2, SENP6, CHD1, ZEB1, WDFY2, USP9X, COG5, MAML2, EEF1A1, ERRFI1, RAP1B

Decreased expression (100):
LAMC2, GRB10, MUC16, MGAT5, CEMIP, CEACAM5, AKAP13, PITPNC1, CD55, RCOR1, ANTXR2, SEMA4B, LMO7, ESYT2, SPNS2, RAB11FIP1, HSP90B1, KIF13B, CEACAM6, ABHD17C, LRRFIP1, GPCPD1, MMAB, SLC24A3, CYP3A5,
SEMA3C, ATOSA, BIRC6, ERO1A, TGFA, IRAK2, TIMP3, CATSPERB, PTPN12, TMPRSS4, ACTN4, FOSL2, MAP3K5, ITGA2, ZNF185, OSMR, BACE2, HNRNPC, MYO1E, ZSWIM6, PAG1, AKAP9, KDM7A, SNRK, SHB,
BAIAP2L1, SOX4, MRPS6, MAP4K4, DLG1, TMEM165, STEAP4, INPP4B, RSAD2, BRIP1, AK1, FZR1, KYNU, ARHGAP21, SLC7A11, RBM47, ADAM10, LIPH, TMCC3, SMOC1, HS6ST3, ITPRID2, LRBA, ARHGEF4, ARID5B,
RREB1, PLSCR1, MCL1, RALGAPA1, BTBD9, MUC13, HIVEP3, SCEL, ARHGAP32, S100A9, SRRM2, JARID2, SLC7A2, KDM6A, ZNF638, CARD11, SUMF1, LUC7L3, SBF2, HLA-A, SLC6A14, PTPN4, ZNF217, SPDYA, ANKRD36C

Gene set: Trametinib (DMSO_NCI-H2122
Trametinib (DMSO perturbation in NCI-H2122 cell line (Tahoe Therapeutics)
